CPC014 A549 24H-c3930-10.0
Homo sapiens, Enrichr library LINCS L1000 Chem Pert

Set type: genes differentially expressed after treatment with a drug or compound
Resource: https://clue.io/

Up-regulated or higher (82):
CLDN15 EMC7 NPEPL1 PPP2R5D C5 ASIC2 IGF1R AKAP13 ITGA6 ATP2B1 COCH CA14 CCP110 ARHGAP33 NRXN2 ARIH1 CASP1 ADA SH3BP5 CACNB2 EPOR ZNF586 HSD17B11 OTOF KIAA0509
CCDC59 ARHGEF10 DR1 CDC42EP4 TNFAIP8 IKZF1 DNM1L ARID4B LIMCH1 HTR3A CORO1A LMO4 WSB2 DNMT3L ITGA5 PTK2B CCL25 C1orf35 ADRA2B NABP1 HTR5A DMWD NQO2 BCR CTBP2
NPC1 ATP6V0E1 CYP4A11 HUNK PHKB ASMTL COL4A3 XPNPEP2 C11orf71 ARHGAP35 PPIL2 EHD2 MRPL15 PATJ APBA1 UBR7 PRNP EN1 ALG12 PRCP UTP14A ITGB5 AKR1B1 WNT7A AKR1C2
ARHGAP19 CEP85 UBQLN2 ARHGEF3 CCDC15 CCND1 NPTN

Down-regulated or lower (72):
- ABCD1 (ATP binding cassette subfamily D member 1)
- ABHD5 (abhydrolase domain containing 5, lysophosphatidic acid acyltransferase)
- ACSL5 (acyl-CoA synthetase long chain family member 5)
- ADAM18 (ADAM metallopeptidase domain 18)
- ADAM3A (ADAM metallopeptidase domain 3A (pseudogene))
- ADGRB3 (adhesion G protein-coupled receptor B3)
- ANKRD2 (ankyrin repeat domain 2)
- ANXA2P3 (annexin A2 pseudogene 3)
- APOD (apolipoprotein D)
- ARMH3 (armadillo like helical domain containing 3)
- ARTN (artemin)
- ASH1L (ASH1 like histone lysine methyltransferase)
- ASS1 (argininosuccinate synthase 1)
- ATP2B2 (ATPase plasma membrane Ca2+ transporting 2)
- ATP6V1D (ATPase H+ transporting V1 subunit D)
- ATRX (ATRX chromatin remodeler)
- AURKA (aurora kinase A)
- B3GALT1 (beta-1,3-galactosyltransferase 1)
- B4GALT3 (beta-1,4-galactosyltransferase 3)
- BCAT1 (branched chain amino acid transaminase 1)
- BCLAF1 (BCL2 associated transcription factor 1)
- BID (BH3 interacting domain death agonist)
- BNC2 (basonuclin zinc finger protein 2)
- BRCA2 (BRCA2 DNA repair associated)
- C6orf62 (chromosome 6 open reading frame 62)
- CALR (calreticulin)
- CAPN3 (calpain 3)
- CASKIN2 (CASK interacting protein 2)
- CD68 (CD68 molecule)
- CD8B (CD8 subunit beta)
- CEP135 (centrosomal protein 135)
- CLDN18 (claudin 18)
- CLEC7A (C-type lectin domain containing 7A)
- CPNE6 (copine 6)
- CRB1 (crumbs cell polarity complex component 1)
- DAXX (death domain associated protein)
- DDX27 (DEAD-box helicase 27)
- DEGS1 (delta 4-desaturase, sphingolipid 1)
- DUSP3 (dual specificity phosphatase 3)
- DUSP7 (dual specificity phosphatase 7)
- EHMT1 (euchromatic histone lysine methyltransferase 1)
- EI24 (EI24 autophagy associated transmembrane protein)
- EIF5A (eukaryotic translation initiation factor 5A)
- EMX1 (empty spiracles homeobox 1)
- EPHB2 (EPH receptor B2)
- ERC2-IT1 (ERC2 intronic transcript 1)
- ESS2 (ess-2 spliceosome associated protein)
- FBXO38 (F-box protein 38)
- FGA (fibrinogen alpha chain)
- GFAP (glial fibrillary acidic protein)
- GFI1B (growth factor independent 1B transcriptional repressor)
- GP2 (glycoprotein 2)
- KAZN (kazrin, periplakin interacting protein)
- KIFBP (kinesin family binding protein)
- KXD1 (KxDL motif containing 1)
- LBR (lamin B receptor)
- LSR (lipolysis stimulated lipoprotein receptor)
- MYDGF (myeloid derived growth factor)
- NALF2 (NALCN channel auxiliary factor 2)
- NFIB (nuclear factor I B)
- NGRN (neugrin, neurite outgrowth associated)
- POP4 (POP4 ribonuclease P/MRP subunit)
- PPID (peptidylprolyl isomerase D)
- RAB27A (RAB27A, member RAS oncogene family)
- RETREG2 (reticulophagy regulator family member 2)
- STAT5B (signal transducer and activator of transcription 5B)
- SUGCT (succinyl-CoA:glutarate-CoA transferase)
- TCTN3 (tectonic family member 3)
- TFDP1 (transcription factor Dp-1)
- TGFBR2 (transforming growth factor beta receptor 2)
- TIMELESS (timeless circadian regulator)
- USP14 (ubiquitin specific peptidase 14)
